# Nb1691 Mdm2-P53 Rg7388 Temozolomide GSE104917 2

Organism: Homo sapiens
Source: Enrichr library RNAseq Automatic GEO Signatures Human
Set type: genes differentially expressed between conditions of a GEO RNA-seq study

Up-regulated or higher (250):
CYFIP2, PLCL2, CHMP1B, SIGLEC5, DACT3, POTEC, TRAF4, TSPAN11, KCNN4, CEMIP2, APOBEC3C, IP6K2, CROT, PLEKHG1, CNTN2, FDXR, DUSP4, RPL23AP82, ANGPT4, ATOSA, TRIM55, NHERF1, CRYBG2, CYP4F3, RPL31,
KSR1, RGL1, SRSF8, TAFA2, PGPEP1, STEAP3, IQSEC3, RPL26, TAC3, RPL6, LAPTM5, PLCD3, HHATL, CUEDC1, IER5, TNFRSF10C, ISCU, SERTAD1, DDB2, DRAM1, SLC12A4, RPL5, ABLIM1, RP11-611O2.3, NRG1,
FOSL1, BP-21264C1.1, SRGAP3, EDA2R, LIF, ZMAT3, TCP11L2, PRKAB1, ORAI3, PTP4A1, LMNA, RPL23, FAS, SERPINB8, CALD1, ZBTB7B, CDH10, RRM2B, RTL5, NEK9, CYB5D2, PIDD1, IQCN, RPS4X, STAT6,
TNFRSF10B, GADD45A, SCN4B, SCG2, TSPAN31, DTX4, XPR1, RTP1, GDNF, SERPINE1, ABCC9, SHISAL1, HEY1, SERINC3, GPR87, REV3L, RPL17, ABCA5, VGF, TNFRSF10D, ERBB2, ACTA2, AEN, PLTP, LCAT,
PDE4A, RPS27L, SMIM10L2A, RPL9P8, RPL35A, EIF3D, COQ8A, ZNF385A, HHAT, PTGER4, TMEM87B, DNAI3, NAB2, ZNF79, ITPRIPL2, CLCA2, RPL10A, CHMP3, PLK2, PSKH1, INKA2, PHLDA3, CDH6, RPS6KA1, SULT1C4,
LYNX1, DUSP6, IZUMO1R, IMPDH1P4, CDC42SE1, CSPG4, RP11-467J12.4, GBE1, TOB1, TIGAR, CPEB4, APOBEC2, CDH8, HSPA4L, PTCHD4, CALML6, PRKX, KLLN, TH, BBC3, AQP3, RGS16, EFNB1, AGRN, TRIAP1,
SESN2, LRRTM2, ANKRD18CP, FBXW7, PPM1D, ABTB3, GNPTAB, NADSYN1, GAS6, NTPCR, MDM2, CABYR, ELFN1, SIGLEC14, RTL6, ZKSCAN1, ANKRA2, DRAXIN, PLXNB2, MYO1A, ATF3, RPL15, CCDC90B, PGBD4, MAMDC4,
XPC, SUSD6, AC018755.18, ZFYVE1, CDKN1A, PRCD, PLEKHA6, AKR1C3, SESN1, PLD6, TMEM250, SPRY4, KDM7A, BTBD19, PPP1R15A, SNX18P3, RPL34, HS6ST2, IRS2, ACER2, EPHA2, PSD2, ARC, RP11-241F15.1, BLCAP,
INPP5D, GDF15, CATSPERG, TMEM131, INPP1, NAP1L5, TIGIT, CCDC92, DCP1B, PPFIBP1, RETSAT, AKR1C1, MAST4, GCC2, ENC1, TREM2, TP53INP1, SPMIP9, ENDOD1, PLK3, VWCE, CYP4F2, CRTAC1, FRMPD2, RAP2B,
BAX, RHOC, TRIM22, UBASH3B, MYRFL, BLOC1S2, NHLH2, S100A6, VAV2, FBXO22, IP6K3, SRA1, SLC30A1, PRODH, DDR1, BTG2, NECTIN4, ASCC3, RNPEP, ANXA4, CLDN4, SYTL3, CEL, LRP1, NRG2

Down-regulated or lower (250):
TRA2B, HDAC9, CDK2AP1, PALM3, SFMBT2, GINS2, ICMT, TCTN2, SKP2, EXOC4, ANP32A, DCC, RECQL4, SET, DSCC1, TCF3, FRAS1, TENM3, VKORC1L1, CDC6, NELL1, DPYSL5, USP37, MCM7, SLC7A1,
RMI2, TXNDC5, RFC5, EBP, TBCD, NSD2, YBX1, TEAD4, DPYD, MAP2K6, PAICS, CDC25A, DNMT1, DCTPP1, PARP1, ITPRIPL1, RFC1, MAZ, SUMO3, GINS3, AIF1L, SLC1A2, GPC6, TOPBP1, USP1,
BRI3BP, PAQR4, HAUS1, CHRNA9, PKMYT1, DNAJB1, SHMT1, KIT, ACACA, CDCA7, GK, TMEM132C, POLD3, EDA, COL4A2, SEPTIN8, KIAA0319, MSI1, DTL, FEN1, DLG3, GMPS, GGCT, GFRA1, KPNB1,
SRSF10, CAMK1D, CDT1, SRSF2, CLSPN, PRKD3, SLBP, MCMBP, SLC35F1, MTUS1, MSH2, SUPT3H, OPN1SW, SRSF7, TEX15, ITGA1, ITSN1, DDX11, MCM2, RPA2, NXPH2, WEE1, KCNK2, TSHZ2, SSRP1,
PPAT, PTBP1, PLCXD1, SAMD1, SMS, ROBO2, SLC16A2, PASK, PLXNC1, NT5DC2, PSMC3IP, PTMA, TFDP1, EXO1, SLC8A1, TIPIN, UBR7, MCM8, RFXAP, SCD, RBBP8, RFC4, HSD17B6, CHN1, KIF21A,
HSPA1B, KLF12, JPT2, PRPS2, WDR76, H1-10, CASP8AP2, POLD1, ILF3, HMGA1, PXMP2, TSPAN12, DHCR24, CLN6, HNRNPD, DONSON, MSH6, ZNF367, RHBDL3, POLE2, SRSF1, NUP210, TOX, CDC45, MEIS2,
ABHD3, C4orf46, CHCHD3, MAP3K5, TMEM106C, RAD51, CACYBP, C1orf21, SIVA1, TEDC2, MCM4, MCM6, MCM5, COL24A1, CHAF1B, FKBP5, ASAP2, PDGFRA, SAE1, CNTNAP2, DUT, HNRNPH1, GALNT13, SLC39A8, DHRS2,
SRSF4, NRM, CTPS1, CDK2, E2F2, CHEK1, DCLK3, CNOT9, TGIF2, LRBA, ISOC1, DCLRE1B, CHAF1A, PARP2, DNAJC9, H1-0, CCNE2, TIAM1, CBX2, UNG, ARL6IP6, CMSS1, GRIN3A, NRP2, NASP,
SLF1, PPIF, HNRNPAB, RFC2, NTAQ1, FANCA, ELOVL2, ITGB1BP1, PCSK1, LMNB2, DEK, ORC1, TNS3, GPC3, MTHFD1, PRPS1, RP11-673C5.1, RAD1, KANK2, FIGNL1, WDHD1, MYBL2, CASP7, RPA1, LPL,
FAR2, LMO3, CALU, HAUS2, RAD54L, KCNQ5, TONSL, RAB27A, KCNH1, E2F1, RANBP1, THSD7B, CENPV, GJC1, STAC2, MCM3, MYB, FAM111B, FANCC, CTNNAL1, UHRF1, DHFR, MCM10, POLE, POLA1

Study: GSE104917
